# 5255229

Organism: Homo sapiens
Source: DSigDB
Evidence: expression signature from Connectivity Map microarrays

Up in MCF7 cells (11):
- ICAM1 (intercellular adhesion molecule 1)
- DDIT3 (DNA damage inducible transcript 3)
- RCAN1 (regulator of calcineurin 1)
- ATF3 (activating transcription factor 3)
- EGR1 (early growth response 1)
- MAFF (MAF bZIP transcription factor F)
- TNFAIP3 (TNF alpha induced protein 3)
- NUAK2 (NUAK family kinase 2)
- CGA (glycoprotein hormones, alpha polypeptide)
- AKIP1 (A-kinase interacting protein 1)
- GEM (GTP binding protein overexpressed in skeletal muscle)
